artemisinin-1714
Homo sapiens, Harmonizome dataset CMAP Signatures of Differentially Expressed Genes for Small Molecules

Set type: small molecule perturbation
Association: gene-small molecule associations by differential expression of gene following small molecule perturbation
Measurement: gene expression by microarray

Increased expression (100):
- ACOX3 (acyl-CoA oxidase 3, pristanoyl)
- AKR7A2 (aldo-keto reductase family 7 member A2)
- ATP5MC2 (ATP synthase membrane subunit c locus 2)
- ATR (ATR checkpoint kinase)
- BPNT2 (3'(2'), 5'-bisphosphate nucleotidase 2)
- CALU (calumenin)
- CCSER2 (coiled-coil serine rich protein 2)
- CD3D (CD3 delta subunit of T-cell receptor complex)
- CD9 (CD9 molecule)
- CDK10 (cyclin dependent kinase 10)
- CEND1 (cell cycle exit and neuronal differentiation 1)
- CIZ1 (CDKN1A interacting zinc finger protein 1)
- CLPTM1 (CLPTM1 regulator of GABA type A receptor forward trafficking)
- CNTFR (ciliary neurotrophic factor receptor)
- COQ4 (coenzyme Q4)
- CRTC1 (CREB regulated transcription coactivator 1)
- CYTH1 (cytohesin 1)
- DDAH2 (DDAH family member 2, ADMA-independent)
- DDX31 (DEAD-box helicase 31)
- DEAF1 (DEAF1 transcription factor)
- DHRS3 (dehydrogenase/reductase 3)
- DIO2 (iodothyronine deiodinase 2)
- DNM2 (dynamin 2)
- DYRK2 (dual specificity tyrosine phosphorylation regulated kinase 2)
- EHD1 (EH domain containing 1)
- EPOR (erythropoietin receptor)
- EXOC7 (exocyst complex component 7)
- EXOSC2 (exosome component 2)
- FASTK (Fas activated serine/threonine kinase)
- FH (fumarate hydratase)
- GGA1 (golgi associated, gamma adaptin ear containing, ARF binding protein 1)
- HMGB3P1 (high mobility group box 3 pseudogene 1)
- HNRNPH3 (heterogeneous nuclear ribonucleoprotein H3)
- HOMER1 (homer scaffold protein 1)
- HTRA1 (HtrA serine peptidase 1)
- IL1RAPL2 (interleukin 1 receptor accessory protein like 2)
- IRF6 (interferon regulatory factor 6)
- KDM7A (lysine demethylase 7A)
- KLF6 (KLF transcription factor 6)
- LDOC1 (LDOC1 regulator of NFKB signaling)
- LETM1 (leucine zipper and EF-hand containing transmembrane protein 1)
- LMAN1 (lectin, mannose binding 1)
- METAP2 (methionyl aminopeptidase 2)
- METTL13 (methyltransferase 13, eEF1A N-terminus and K55)
- MMACHC (metabolism of cobalamin associated C)
- MXRA8 (matrix remodeling associated 8)
- MYCL (MYCL proto-oncogene, bHLH transcription factor)
- MYOC (myocilin)
- NBEAL2 (neurobeachin like 2)
- NDRG2 (NDRG family member 2)
- NDUFA1 (NADH:ubiquinone oxidoreductase subunit A1)
- NECTIN2 (nectin cell adhesion molecule 2)
- NEFH (neurofilament heavy chain)
- NFAT5 (nuclear factor of activated T cells 5)
- NFATC1 (nuclear factor of activated T cells 1)
- NOC4L (nucleolar complex associated 4 homolog)
- NPDC1 (neural proliferation, differentiation and control 1)
- PAFAH1B3 (platelet activating factor acetylhydrolase 1b catalytic subunit 3)
- PAIP1 (poly(A) binding protein interacting protein 1)
- PAQR6 (progestin and adipoQ receptor family member 6)
- PARD3 (par-3 family cell polarity regulator)
- PIK3CD (phosphatidylinositol-4,5-bisphosphate 3-kinase catalytic subunit delta)
- PKD2L1 (polycystin 2 like 1, transient receptor potential cation channel)
- PKN1 (protein kinase N1)
- PLCB2 (phospholipase C beta 2)
- PLD2 (phospholipase D2)
- PPIEL (peptidylprolyl isomerase E like (pseudogene))
- PREP (prolyl endopeptidase)
- PRKAR2A (protein kinase cAMP-dependent type II regulatory subunit alpha)
- PTBP3 (polypyrimidine tract binding protein 3)
- PTN (pleiotrophin)
- RORC (RAR related orphan receptor C)
- RPS2 (ribosomal protein S2)
- SCAF4 (SR-related CTD associated factor 4)
- SCD (stearoyl-CoA desaturase)
- SEC23IP (SEC23 interacting protein)
- SENP3 (SUMO specific peptidase 3)
- SF3B3 (splicing factor 3b subunit 3)
- SLC23A2 (solute carrier family 23 member 2)
- SLC38A10 (solute carrier family 38 member 10)
- SPIDR (scaffold protein involved in DNA repair)
- SPRYD7 (SPRY domain containing 7)
- SRD5A1 (steroid 5 alpha-reductase 1)
- ST14 (ST14 transmembrane serine protease matriptase)
- ST3GAL1 (ST3 beta-galactoside alpha-2,3-sialyltransferase 1)
- SUGP1 (SURP and G-patch domain containing 1)
- SZT2 (SZT2 subunit of KICSTOR complex)
- TBC1D30 (TBC1 domain family member 30)
- TMED1 (transmembrane p24 trafficking protein 1)
- TMEM127 (transmembrane protein 127)
- TNNT1 (troponin T1, slow skeletal type)
- TNRC6B (trinucleotide repeat containing adaptor 6B)
- TPRA1 (transmembrane protein adipocyte associated 1)
- TRAPPC12 (trafficking protein particle complex subunit 12)
- TRIB2 (tribbles pseudokinase 2)
- TTLL3 (tubulin tyrosine ligase like 3)
- USP20 (ubiquitin specific peptidase 20)
- USP34 (ubiquitin specific peptidase 34)
- WDHD1 (WD repeat and HMG-box DNA binding protein 1)
- ZNF747 (zinc finger protein 747)

Decreased expression (99):
NACA4P, ASB13, CHST4, DOK2, WRN, FZD2, SCN10A, KIFC1, PCNX4, LMAN2L, RNF144A, KCTD15, MBTD1, SUV39H1, GTF2F2, DGLUCY, BCL7C, CFAP74, PLGRKT, PLA2G12A, PIK3C2B, BRD9, PIN1, LGALS9, RHPN1-AS1,
PODNL1, CPA2, MTG1, FCHO1, ZBTB39, PARG, ZNF468, ACTC1, XAF1, GUSBP3, CAPN15, HIKESHI, CHRNA6, STN1, CLDN15, OCEL1, ZMYM3, XPC, TSPAN32, LTBR, ECT2, NUDT13, GSTA4, SLC2A9, SLC9A8,
CORO7, FGL1, OR7E156P, RNF11, ADGRE5, HOOK2, PLIN3, PFDN1, TMEM53, MISP, ASTE1, HLA-DMB, GALR3, ERO1A, ACP6, STIMATE, SUOX, CRYL1, TTI2, SUSD6, F3, RNPEPL1, ZNF189, RPL23AP32, TOMM22,
B4GALT2, FBXO5, FOXK2, AARSD1, GTF2H4, NDC1, LIMD2, EPM2AIP1, TRIP10, RNF38, MAGOHB, SNX15, TIGAR, RNF220, CER1, H2AC6, DYNC1LI1, PAK1IP1, WDR7, OSTM1, MPP3, GP1BA, PGAP4, CCNP
